Organism: Homo sapiens
Source: BioGRID ORCS
Library: Human CRISPR Library v.1.1 (CRISPRn, knockout, Cas9)
Format: Pool, negative selection
Genes scored: 17995
Analysis: BAGEL
Hit criterion: Score.1 (Bayes Factor) > 0.0
Study: Behan FM (2019), PMID 30971826

Hits (1568):
ETFRF1, RPL7A, CDK7, DDX54, PAFAH1B1, POLR2K, LAS1L, CHAF1B, MAK16, CDC16, RPL36, ANAPC10, RPL27A, USP5, GUK1, XRCC6, CRNKL1, RPL10A, SF3A3, KIF23, DAD1, PPIL2, ERCC3, CPSF3, CDC27,
BCL2L2-PABPN1, ARIH1, ALG1L1P, ALG1, ABCE1, WEE1, VARS1, UBL5, UBA52, SRP54, SPC24, SNRPG, SNRPF, SNRPE, SNRPD3, SNRPD1, SNRPA1, PRELID3B, SF3B5, SEC61A1, RRM1, RPSA, RPS8, RPS7, RPS4X,
RPS3, RPS28, RPS23, RPS20, RPS19, RPS15, RPS14, RPS12, RPL6, RPL5, RPL37A, RPL34, RPL32, RPL3, RPL26, RPL21, RPL18A, RPL11, RGPD6, RCC1, RBM14, RAN, PSMC3, PSMB3, PSMA6,
PSMA2, PRPF38A, PRPF19, PPWD1, POLR2F, POLR2B, POLR2A, POLD1, PLK1, PHF5A, PHB2, PCNA, ORC6, NUP160, NUBP1, NSF, SNU13, CIAO3, MED20, MAGOH, MAD2L1, LSM3, KIF11, ISCU, IARS1,
HSPA9, H2BC7, FAM86B1, EIF4E, EIF2B2, EEF2, EEF1A1, DTL, DHDDS, DARS1, INTS11, CSE1L, FAU, SNAP23, COPS2, NCBP2, RSL24D1, HMGCS1, GGPS1, UBE2I, POLR1F, POLR3A, NARS1, GINS2, SF3B6,
YARS1, RPA3, SARS1, DTYMK, PGGT1B, XAB2, POLR2G, PSMA3, ERH, KRTAP5-10, RPL36A, THOC2, NOP16, GTPBP4, SINHCAF, DKC1, EGFR, CDK1, CARS1, TONSL, GPN1, RPL31, PKMYT1, POLR3B, BANF1,
ANAPC1, FARSB, POLR2C, PHB1, TYMS, CENPA, DDOST, CLP1, PRMT1, RPL38, SRSF3, SKIC8, GSPT1, MED6, DNAJC11, RPL12, NPIPA5, MDN1, SPC25, PSMC6, RPL8, GTF2A2, U2AF1, AURKB, DDB1,
RBMX, MED11, SBDS, KIF18A, ATP5PO, GTF2E1, WDR33, RPL23, RPL13, LSM2, ATP2A2, PUF60, PSMA5, KIN, WDR75, PSMC5, PMF1, CKAP5, SEC13, PLK4, NAT10, SUPT5H, DBF4, UBTF, MARS1,
RANGAP1, CHCHD4, RAD51, RPS11, RPAP1, CNOT3, SMU1, VPS25, SSU72, BCAS2, TRNT1, RUVBL2, WDR43, LONP1, METTL16, LYRM4, CCT8, ELL, QARS1, RPA1, CCNK, PSMD12, SAP30BP, RACGAP1, SRSF2,
TTC27, TCP1, CDK9, BRF2, ATP5F1A, POLR3H, DHFR, SRP19, ATXN10, VCP, TICRR, GNL3, SCD, RTF2, TUBG1, RBX1, DBR1, YJU2, EPRS1, PRIM1, CENPN, MTREX, SDAD1, RPS16, FBXO42,
RRN3, GINS4, NUF2, CTDP1, DNMT1, CENPM, PRPF8, MCM7, VPS28, CENPC, NUTF2, NUP85, GTF2B, EIF1AX, FBXO5, NUDT21, TIMM13, TRAPPC3, RFC5, GRB2, SMC4, COPS5, TOP2A, NCBP1, NOP56,
RPL23A, TSR2, RBBP5, CINP, HSPE1, PSMG4, RPL15, EIF3I, CENPK, CCT3, ATP6V1B2, BIRC5, RACK1, KAT8, MFAP1, EIF2B5, SNW1, ATP6V1A, SF3B3, CDC23, PRPF31, NOP58, RPL24, ACTR2, RPL19,
LSM5, MFN2, ALDOA, ESPL1, GINS1, PSMA1, CPSF2, PSMA7, EIF3B, TBL3, RPF2, KRR1, NAA50, CTCF, SUPT16H, SART3, UTP15, CCT6A, PRELID1, ATP6V0C, COPS4, ACTR10, DYNC1I2, H2BC9, OGT,
PAK1IP1, NIFK, ALG10, ALG2, TSLIG1, MCM5, NPLOC4, GRPEL1, ATP5F1D, NVL, RPA2, GPN2, ACTL6A, RBM17, HNRNPL, HAUS3, PLGLB2, ATP6V1E1, SNRNP25, LSM7, MCM2, NOL10, PPP1R7, PSMC4, RBBP4,
TP53RK, SF1, RSL1D1, COX7B, ABCB7, EIF2B4, DUT, RIOK1, MZT1, KARS1, NAPA, TOMM22, ECD, UPF1, CHEK1, SPCS3, TRMT112, HNRNPK, GTF3C1, WDR18, SF3B4, POLR1B, HSPA8, PWP2, COPB1,
NIP7, EIF3F, POP5, VGLL3, UPF2, NOP10, CDC7, HYPK, SEH1L, ANKLE2, PAM16, KCMF1, ATP5F1C, PRPF38B, RPLP1, PES1, DYNLRB1, RPL7, UFD1, COPA, HJURP, BUB3, MRPS21, CENPI, COPS6,
EFTUD2, NDOR1, FBXW11, PSMB4, SCAP, RPL17, PSMB5, RPP38, EIF3CL, CDK11A, TTC1, ALG11, IGBP1, NEDD8, PRC1, COPB2, SS18L2, RPL30, LCE1E, INTS9, PDCD7, HEATR1, PSMD11, GRIN2B, ACO2,
LSM4, PCYT1A, LARS1, SLU7, NAA15, NOL9, PSMD6, TRAPPC8, IDH3A, FIP1L1, NSL1, PPP2CA, CFAP298, RPS21, ATP5PD, GTF2H1, H2BC15, NHP2, ANAPC4, NDUFB3, SCFD1, PFDN2, NAPG, HARS1, NOC2L,
PPA1, RPS13, CTR9, TSR1, ZRSR2, CIAO2B, RPP21, RRP1, CENPE, SYMPK, DDX39B, PSMB1, PRPF4, EIF4A3, SLC25A3, NOL8, RARS1, SACM1L, MPHOSPH10, SRSF7, NSA2, H2BC3, RPL13A, RPP14, SNRPB,
SDE2, PYROXD1, SUPV3L1, RNGTT, AQR, EIF6, FBL, ZPR1, BUD23, DONSON, SMC5, GABPA, NAA38, KPNB1, TUBGCP4, SKP1, POLR1H, TRMT5, PPP1R11, SNF8, RFC2, PSMB7, RPS18, DIMT1, TUT1,
MED21, RHEB, DDX56, MBTPS1, SUPT6H, TFIP11, ATP6V0D1, YBX1, NRF1, MED31, DDX18, EIF3A, SRSF1, RPS5, LCE1A, MCM6, CDT1, RPL22, WDR82, CDC45, AK6, WARS1, DDX20, USP39, EIF1,
ATR, MED28, RPL14, TXNL4A, PSMA4, TIMELESS, ATP5MG, RPL18, CHAF1A, UTP6, SNRNP27, CIAO1, HAUS1, SNRPD2, TRAPPC1, TARS1, PDCD11, PPAN, YRDC, GPKOW, EIF3D, SYF2, NUP93, PSMB2, LUC7L3,
COPS8, EFL1, UTP25, SEC61G, SRBD1, RABGGTB, SNAPC2, DNAJA3, FARSA, POLR2L, SMC6, SLC35B1, NUP133, PPP1CB, MRPL10, TRIAP1, HAUS7, MRPL34, DHX16, CDC123, SF3A1, ETF1, IMP3, PSMD13, RPS9,
DDX10, PSMB6, PPP2R1A, EIF2B3, SKA1, THOC3, UTP20, POLR2E, SNAPC1, DHPS, TOP3A, TAFAZZIN, DHX37, DSN1, HINFP, RMP64, ILF2, SRP68, CRLS1, NXT1, RPLP0, PCBP1, RAD17, HAUS2, ACTR6,
POLR1C, ESS2, TARDBP, MRPS18C, THOC1, CDC20, CHMP6, H3C13, ANAPC2, NDUFS2, SOD1, FNTA, YKT6, TIMM23, SAE1, PSMG2, NKAP, GPS1, URB2, RPS27A, ILF3, PREB, PSMD14, RFC4, GARS1,
RRS1, HAUS4, EMC7, INTS2, FTSJ3, EIF2S1, URI1, AARS1, IPO11, RRM2, TIMM44, TAF6, POLE2, SPOUT1, RBMXL1, TUBA1B, ZWINT, MED29, ELAC2, DDX49, EIF3C, VDAC1, COPZ1, FDX2, RPS2,
FECH, MYC, GEMIN2, NUS1, POLR2D, MAT2A, MRPS14, TXN, RPS24, RPL27, RINT1, CAPZB, NUBP2, XRCC5, TRAPPC11, DHX15, ERCC2, ISY1, SNAPC3, WDHD1, DDX52, GEMIN7, POTEM, SPDL1, ZBTB35,
USPL1, BMS1, TTK, ELP3, TAF12, ISG20L2, GEMIN5, BYSL, CCT2, TRIM48, CACTIN, NEDD1, SNRNP200, EEF1G, EIF5A, ARL2, RRP15, OSGEP, NRBP1, RNMT, RPL4, NCAPG, MBTPS2, ATP6V1D, MTOR,
PSMD2, CCNH, CSTF3, DYNC1H1, DCTN2, TOMM40, ATP6AP1, NUDT4, WDR48, POLR3C, TOE1, USP17L5, TAF1C, SAMM50, SMC3, EWSR1, RPP30, CDC73, UBA3, PCBP2, VCY, ZBTB17, RPS15A, AAMP, U2AF2,
ARMC7, TELO2, POP1, RRP7A, BOP1, DNAJC8, H2AC17, DNM2, EIF2S3, SNX6, POLD2, RAE1, AFG2A, PTPN11, PNN, COPE, THOC7, MED10, WDR12, PMF1-BGLAP, THG1L, WDR3, POTEI, PNPT1, PSMD3,
RBBP6, UBA1, FCF1, ZNHIT2, TOMM20, NRDE2, KNL1, H2AC14, LTO1, THOC5, ARPC3, SF3A2, COX17, OIP5, POLA1, PHAX, ATP6V1C1, MAX, DDX41, BCCIP, HTATSF1, PPP1R12A, CRCP, CLNS1A, MED27,
CCT7, CIAPIN1, CEP192, DDX59, RTRAF, EXOSC2, PDRG1, TOP1, ATP6V1G1, RNF113A, BUB1, SIN3A, WDR73, MRPL45, EXOSC3, UBB, STX18, PABPN1, NDUFC2-KCTD14, DCTN5, BRIX1, DDX47, AFG2B, TBCA, RNF20,
CDC37, PFDN6, SSX2, WDR70, ATP6AP2, FAM32A, POP4, OPA1, PSMG3, KANSL3, UBE2H, HAUS6, SNRNP70, RPL28, TBCD, SNAPC5, SMC2, TOPBP1, RCL1, OTUD5, CSNK1A1, STN1, RPLP2, SF3B2, RPP25L,
CHERP, YAE1, MMS22L, NAE1, TMEM242, CDC42, H2BC4, EIF3M, ARCN1, NMD3, DDX6, COXFA4, POLR3K, TAF1B, TUBGCP6, ORC4, RMI1, INTS6, UBA2, MT1E, PAPOLA, CYB5B, CDC5L, RBMX2, RPS29,
TRIM49D1, POLR3F, NUP62, UXT, TCOF1, RFC3, URB1, RIOK2, TUBA1C, FCGR1BP, DAP3, LSM6, ELOB, MRPS5, MED12, HNRNPC, ACSL3, GBF1, UTP11, PRAMEF6, TAMM41, INTS4, EXOSC4, DDX5, DMAP1,
NLE1, ATP5F1B, ELOC, SNRNP48, MRPS27, RPS6, KRTAP5-6, KRTAP5-11, HSD17B10, UROD, RPAP2, UBE2L3, SSRP1, RAMAC, POLR2H, CENPW, ORC1, MAPK1, NPAT, HAUS5, MRPS33, CMPK1, FIS1, NUP54, SUPT4H1,
RPP40, AATF, H2BC21, EXOSC7, DHFR2, ALG13, AHCTF1, PDCL2, CWC22, PISD, GTF2A1, CHMP2A, TPR, TNPO3, ATP5PF, KRTAP4-11, POLR2I, RUVBL1, KANSL2, ZNG1A, NDUFAB1, RRP9, MTRF1L, TUBGCP2, LSG1,
ALYREF, ATP6V1H, PPP1CA, PLRG1, TUBB, TIMM9, NACA, CDC6, MRPL39, ASCC3, NOP14, RGS13, DNM1L, NOP53, GTF2F1, LETM1, BUD31, POLA2, POLRMT, NGDN, ABT1, MARS2, SEC61B, PRPF3, H3-4,
TMA7, RPL35A, POMP, SSB, NOL6, RBM25, UQCRC2, GTF3C2, CSTF1, POT1, TIPIN, TRAPPC5, TSG101, EIF1AD, HIKESHI, EEF1B2, USP37, TRPM7, ELP1, GNL3L, MASTL, H3C14, TUBGCP5, MED30, RWDD4,
POLE, GTF2H2C, MCM3, TRRAP, NOC3L, DCP2, TMA16, HNRNPM, METTL14, SRCAP, GFER, SLC9B1, CCT4, JAK1, DDX27, UBA6, LLPH, KRTAP9-4, SEM1, GPN3, MEPCE, SNRNP35, DNAJC17, SRP9, USP1,
TIMM10, COA5, SARS2, IL6ST, NDUFA13, SEC63, ATP5MGL, RRP12, LAMTOR3, CLSPN, ICE2, MCRS1, PRPF40A, BET1, EIF3G, TDG, CCT5, ZNG1C, NASP, AIRIM, AFG3L2, CPSF1, PDPK1, NFYB, EXOSC5,
MED14, ZNF431, GGTLC2, MRPL11, ZBTB11, RPL7L1, ZNF98, PTTG1, FAM133A, PGAM4, CTAGE9, RFT1, PCID2, USP7, LIN52, METAP1, TAF10, MAD2L1BP, LAGE3, HSCB, PSMD1, HIGD2A, SLBP, DNAJA1, SLIRP,
DOHH, GTF3C5, UBE2V1, MRPL38, SNUPN, SFPQ, ANAPC5, ALG14, FAM133B, 729574, PPP4C, PIK3C3, TTI1, BRF1, NDUFS5, PTPN23, PFDN1, GRWD1, BRD4, PABIR1, PRKRIP1, ASH2L, WDR36, COX5A, XRN2,
MRPL54, NSMCE1, PNO1, ZCCHC9, UQCRFS1, SPRTN, ACTR3, KRTAP5-1, SRPRB, RAD51C, NDUFV1, MED26, BCLAF1, NDC80, LTV1, SPANXN2, POLR1E, MRPL37, MCM3AP, GTF2H3, CEP85, PELP1, TFB2M, NDUFB1, MPRIP,
SENP6, MRPS11, NAA10, MRPL36, COX19, VHL, ISCA1, SMC1A, TPRKB, COQ4, SMNDC1, NDUFB10, EXOSC6, MED22, MRPL41, POLR2M, DGCR8, RBBP8, MCM4, NAA20, PRR13, GEMIN6, WDR5, NDUFA8, MED7,
AKIRIN2, CRIPT, PDSS1, PRPF6, RARS2, MRPL46, U2SURP, SRP72, XRN1, MRPL30, NSMCE2, ORC3, SRFBP1, EIF3J, LDHA, VTI1B, SMARCB1, TNP1, EIF5, RAD21, YAP1, MTBP, TIMM50, NOPCHAP1, HAUS8,
RRAGA, COQ2, MMGT1, GTF3C3, NDUFB4, BUD13, PIK3R4, RABGGTA, DCTN3, COPS3, BNIP1, PRMT5, RBM19, NUP214, SRPRA, NDUFS8, H2AC6, AIFM1, POLR1A, RBM22, ISCA2, ATP5MJ, SURF6, VBP1, SPCS2,
YWHAE, DHX9, SON, CYCS, UTP14A, IFITM3, RPL35, NDUFAF5, FDXR, MRE11, PRKACA, ELOF1, MTPAP, AASDHPPT, EIF2S2, LRRC37A3, ZNF407, RTCB, BOLA3, GEMIN4, NUP155, ISYNA1, LGALS9C, GPATCH1, GMPPB,
INTS5, ARPP19, GOSR2, TRIM49, RNPS1, DPAGT1, NSMCE4A, PAF1, COX10, TUBGCP3, POLR3E, PYURF, TUFM, VMA21, EIF5AL1, BUB1B, BNIP3, CCDC59, PPAT, POLD3, CLASRP, RGPD1, BANP, FKBP1A, TAF1,
NCAPH, MMS19, IARS2, ERLN, FSAF1, NFS1, INTS7, SLC25A40, TAF2, ZMAT5, SLC4A7, DHX8, NDUFV2, SNAPC4, RMP24, KDM8, IQCB1, GTF2E2, MRPS35, TAF1A, MYBBP1A, TARS2, UBE2C, H2BC11, MRPS10,
NDUFA5, NELFCD, HNRNPH1, OGDH, WAC, MRPL17, SBNO1, SETD1A, POP7, DSCR4, PSMC2, SUGT1, SMARCA5, VPS29, NDUFC2, PRPF18, OTOP1, POLR1D, TMSB15A, MRPL28, NUCLEOLIN, SHQ1, ZMAT2, AURKA, QRSL1,
NOL12, ZBTB41, CDIPT, TERF1, TIPARP, NPM1, KRTAP5-3, MRPS12, AKTIP, YJU2B, GNL2, EXOC3, UTP4, NOL7, TAF7, UTP18, NDUFB9, COPG1, GOLGA6A, SCGB1C1, MRPL23, WDR55, SKA2, CHMP4B, SGO1,
ESF1, NCAPH2, RPS19BP1, OLA1, MIOS, DDX3X, MLST8, MVK, HSPA13, NDUFA6, ACIN1, GAR1, MIS18A, DIS3, ATAD5, PSMC1, MRPL18, BRI3, H2BC13, HCFC1, ABCF1, TIMM17A, DHX30, SAFB, EAF1,
RPF1, CENPT, DPY30, CYP3A43, ATP1A1, RNPC3, ZC3H18, MED18, TFAM, NFYC, MTIF2, CEACAM8, ZNF207, RAC1, SPDYE1, RTEL1, POM121C, MIS12, EFR3A, MYL12A, EXOSC1, COX6B1, DNTTIP2, URM1, LYRM2,
GTF3C4, KRTAP4-7, ARPC4, ACTR8, GINS3, CCNB1, NXF2, PWP1, NUCKS1, INO80, LIN9, NUP153, TANGO6, UQCRH, AGAP6, C6orf89, CRIPTO, TEX10, ELP6, RRAGC, MRPS6, MRPS18A, IMP4, WDR83, PRAMEF5,
SRP14, RBM42, LCE1F, ADAR, PRDM10, COX20, INTS8, HYOU1, MED17, THAP5, LUC7L2, MRPL58, DDX24, SOD2, ZNF705D, TIMM29, IPO13, RING1, DDX46, AURKAIP1, NDUFB7, DENR, BLM, NOP9, FCER1A,
PPP1R15B, COX7C, NSMCE3, XAGE3, KANSL1, SLC25A26, NDUFB6, C2orf76, RASGRP2, NUP98, GTF2H2, ENY2, THAP1, ATP6V1F, YME1L1, DHX33, NUMA1, LENG8, H2AJ, MIS18BP1, GPHRB, NUP88, RHOQ, CRCT1, GAB1,
NDUFB8, CLCC1, PGK1, ING3, GFM1, KIF4A, E4F1, VPS13D, MIX23, PARS2, RTTN, SPANXN4, UBR5, MTG2, CIAO2A, KRTAP12-4, CMTR1, PNKP, MRPS34, RAB7A, DEFB129, MAD2L2, ELP2, UBR4, TTI2,
GLE1, CDCA8, CHMP3, EMC3, CHD1, HEPN1, HSPA5, CNOT9, FARS2, MCM10, SPCS1, COMMD8, NUDC, NRBF2, ANKMY2, SASS6, NCAPD3, DDX23, PPP2R3C, GCSH, SUGP1, CDK2, BDP1, HMGCR, YY1,
GABPB1, COIL, LTF, OXA1L, NDUFAF4, PPIL1, H2AC15, HCCS, SUDS3, POU5F1, XPO1, HNRNPU, PTMS, PPIA, NDUFA1, PSMD4, PRCC, EIF3H, CTC1, COMMD3, NDUFB5, WDR1, POLR1G, RBBP7, NARS2,
NUP43, ANAPC11, LARS2, CNGA1, RTN4IP1, SAP18, TMEM167A, CENPL, EBPL, SLC39A7, COX4I1, ELP4, GSTT2B, SDHC, INTS1, DEFB4A, MAGED4B, CLPB, SLC7A6OS, POU2F1, NDUFAF8, MRPL50, MPPE1, NACA2, CDC26,
RFC1, RPAP3, H2AC12, RTF1, ZFAND5, TM2D2, GPHRA, DDX42, DUXA, ZC3H8, LCE5A, TUBB4B, C1D, TEFM, USP10, SART1, MED9, PEX13, KRTAP5-8, ECSIT, MRPL55, ELP5, WDR7, SLC39A10, NUP50,
GGTLC1, HNRNPA3, PTP4A1, AGR3, SDHD, UCHL5, MRPL33, CCDC86, ATP5ME, SNRPC, UBE2S, RAB6A, UBE2D3, ACTB, INO80B, TAF8, NDUFA11, PERP

Screen: Cell-essential genes in SAS
Genes with a Scaled Bayesian Factor (BF) greater than 0 were identified as fitness genes (hits) for this cell line in this CRISPR screen. The modified BAGEL analysis computed gene-level BFs by the sgRNAs by averaging them instead of summing them. A 5% FDR threshold was used.
Cells: SAS (Tongue Cancer Cell Line)
Setup: Timecourse, 14 Days
Phenotype: cell proliferation
